Gene list: BRD-A49848186_-666_MCF7_6.0_h_10.0_um
Species: Homo sapiens
Database: Harmonizome dataset LINCS L1000 CMAP Signatures of Differentially Expressed Genes for Small Molecules
Set type: small molecule perturbation
Association: gene-small molecule associations by differential expression of gene following small molecule perturbation
Measurement: gene expression by L1000 assay

Increased expression (117):
KLF5, ATF3, KDM7A, MCL1, TGFBI, GADD45A, MYC, SERPINH1, DHRS2, KLF6, FN1, CEMIP, SPRY2, GADD45B, GABARAPL1, SDC4, EGR1, ASNS, EPHA2, SLC1A4, BMAL2, DUSP5, EGR3, DKK1, KRT17,
SPRR1A, PHLDA2, STK38L, MYBPC1, FOSB, FHL2, SPRR3, DCN, NFIL3, BTG1, SLC7A11, RCAN1, RELB, HBEGF, TRIB1, MAFF, KRT13, P4HA2, EGR2, KRT6B, FOSL2, RND3, NR4A3, GARS1, S100P,
FXR1, SOX9, MT1X, EMP1, PMAIP1, VEGFA, DNAJB6, DNAJB4, TRIB3, IGF2BP2, DDIT4, IL1R2, UPP1, HSPH1, KRT19, CCN2, HCAR3, SERTAD2, ANXA1, DNAJB1, SERPINB5, PKP1, KLF4, SPAG9, TES,
CFD, ZFP36, IER5, HMOX1, DUSP1, HSPA6, MLF1, PLAUR, CHORDC1, GPRC5A, MORC4, TUFT1, ATF4, HSPA1A, SMAD3, KDM5A, DNAJA1, MUC5B, MAP1LC3B, S100A2, AGO2, JUNB, ADM, 1060P11.3, JMJD6,
NR4A1, PPP1R15A, ADGRG2, PHLDA1, TNFRSF12A, EREG, MMP7, SFN, DDIT3, IFRD1, KRT5, JUN, LDLR, PKIA, MSLN, FOSL1, INSIG1

Decreased expression (52):
SH3BGRL ASB13 SUV39H1 TOP2A C2CD2 GPRC5B TRIM22 MCM3 PSRC1 ERBB3 MARCKS BCHE TBC1D9 CCNF PIK3C2B HPGD MINDY1 CCNA2 TBC1D9B TNS1 C3 IGFBP5 MLEC POU2AF1 ARHGEF3
ARL6IP5 ARHGDIB PTTG1 KIF20A CANT1 SPTBN1 PRKCD MREG ATF5 SLC35E2B HMGCS2 GNPTAB LGALS3BP TNFSF10 IGHM SORL1 PAICS B3GNT1 ADH1B GOLM1 SCGB2A2 DEPTOR TUBB TBC1D16 IFI16
PIK3R3 ESR1
